Organism: Homo sapiens
Source: Harmonizome dataset LINCS L1000 CMAP Signatures of Differentially Expressed Genes for Small Molecules
Set type: small molecule perturbation
Association: gene-small molecule associations by differential expression of gene following small molecule perturbation
Measurement: gene expression by L1000 assay

Increased expression (72):
- 1060P11.3
- ACSL1 (acyl-CoA synthetase long chain family member 1)
- ACTC1 (actin alpha cardiac muscle 1)
- ALDH1A3 (aldehyde dehydrogenase 1 family member A3)
- ARL4A (ARF like GTPase 4A)
- AXIN1 (axin 1)
- CCN1 (cellular communication network factor 1)
- CCN2 (cellular communication network factor 2)
- CD8A (CD8 subunit alpha)
- COLEC12 (collectin subfamily member 12)
- CPVL (carboxypeptidase vitellogenic like)
- CRIM1 (cysteine rich transmembrane BMP regulator 1)
- CRYBG1 (crystallin beta-gamma domain containing 1)
- CSRP2 (cysteine and glycine rich protein 2)
- CST7 (cystatin F)
- CTSG (cathepsin G)
- CTSW (cathepsin W)
- CTSZ (cathepsin Z)
- CXCL8 (C-X-C motif chemokine ligand 8)
- DIPK1A (divergent protein kinase domain 1A)
- DKK1 (dickkopf Wnt signaling pathway inhibitor 1)
- EGR1 (early growth response 1)
- F13A1 (coagulation factor XIII A chain)
- FOSL1 (FOS like 1, AP-1 transcription factor subunit)
- G0S2 (G0/G1 switch 2)
- GLIPR1 (GLI pathogenesis related 1)
- GOLGA8A (golgin A8 family member A)
- H2AC6 (H2A clustered histone 6)
- H2BC21 (H2B clustered histone 21)
- H2BC8 (H2B clustered histone 8)
- H3-3B (H3.3 histone B)
- IFI30 (IFI30 lysosomal thiol reductase)
- IGF2BP3 (insulin like growth factor 2 mRNA binding protein 3)
- IGFBP2 (insulin like growth factor binding protein 2)
- IGHM (immunoglobulin heavy constant mu)
- IGKC (immunoglobulin kappa constant)
- IGKV1-5 (immunoglobulin kappa variable 1-5)
- INPP4B (inositol polyphosphate-4-phosphatase type II B)
- JCHAIN (joining chain of multimeric IgA and IgM)
- JMJD6 (jumonji domain containing 6, arginine demethylase and lysine hydroxylase)
- KIF20A (kinesin family member 20A)
- KRT18 (keratin 18)
- MT1E (metallothionein 1E)
- MT1F (metallothionein 1F)
- MT1G (metallothionein 1G)
- MT1H (metallothionein 1H)
- MT1HL1 (metallothionein 1H like 1)
- MT1X (metallothionein 1X)
- MTA1 (metastasis associated 1)
- NMU (neuromedin U)
- NNMT (nicotinamide N-methyltransferase)
- PALLD (palladin, cytoskeletal associated protein)
- PCCA (propionyl-CoA carboxylase subunit alpha)
- PCDH9 (protocadherin 9)
- PCOLCE2 (procollagen C-endopeptidase enhancer 2)
- PDCD2 (programmed cell death 2)
- PLA2G2A (phospholipase A2 group IIA)
- PLCL2 (phospholipase C like 2)
- PPP1R16B (protein phosphatase 1 regulatory subunit 16B)
- PRKAR2B (protein kinase cAMP-dependent type II regulatory subunit beta)
- PRR7 (proline rich 7, synaptic)
- RBM25 (RNA binding motif protein 25)
- RUBCNL (rubicon like autophagy enhancer)
- SACM1L (SAC1 like phosphatidylinositide phosphatase)
- SNX1 (sorting nexin 1)
- SPINT2 (serine peptidase inhibitor, Kunitz type 2)
- TARP (TCR gamma alternate reading frame protein)
- TCL1A (TCL1 family AKT coactivator A)
- TNFRSF1B (TNF receptor superfamily member 1B)
- TRAC (T cell receptor alpha constant)
- TUBB2A (tubulin beta 2A class IIa)
- ZDHHC11 (zDHHC palmitoyltransferase 11)

Decreased expression (89):
- RET (ret proto-oncogene)
- CADM1 (cell adhesion molecule 1)
- VIM (vimentin)
- DNAJB9 (DnaJ heat shock protein family (Hsp40) member B9)
- NCAM1 (neural cell adhesion molecule 1)
- FGG (fibrinogen gamma chain)
- CPE (carboxypeptidase E)
- STAT1 (signal transducer and activator of transcription 1)
- CCDC86 (coiled-coil domain containing 86)
- IFI44L (interferon induced protein 44 like)
- TOP2A (DNA topoisomerase II alpha)
- MBP (myelin basic protein)
- PACSIN3 (protein kinase C and casein kinase substrate in neurons 3)
- ATP1B1 (ATPase Na+/K+ transporting subunit beta 1)
- SRSF1 (serine and arginine rich splicing factor 1)
- TFPI2 (tissue factor pathway inhibitor 2)
- HLF (HLF transcription factor, PAR bZIP family member)
- SERPINB3 (serpin family B member 3)
- GEM (GTP binding protein overexpressed in skeletal muscle)
- SEC22B (SEC22 homolog B, vesicle trafficking protein)
- OLFML2A (olfactomedin like 2A)
- SOX9 (SRY-box transcription factor 9)
- PDGFRL (platelet derived growth factor receptor like)
- HPGDS (hematopoietic prostaglandin D synthase)
- TMED10 (transmembrane p24 trafficking protein 10)
- CCNF (cyclin F)
- SLC24A3 (solute carrier family 24 member 3)
- IGF1R (insulin like growth factor 1 receptor)
- GPRC5A (G protein-coupled receptor class C group 5 member A)
- CYP1B1 (cytochrome P450 family 1 subfamily B member 1)
- BEX3 (brain expressed X-linked 3)
- UBE2C (ubiquitin conjugating enzyme E2 C)
- PBX1 (PBX homeobox 1)
- TCIM (transcriptional and immune response regulator)
- NXN (nucleoredoxin)
- TXNDC9 (thioredoxin domain containing 9)
- KDELR3 (KDEL endoplasmic reticulum protein retention receptor 3)
- AKR1C3 (aldo-keto reductase family 1 member C3)
- NR1H2 (nuclear receptor subfamily 1 group H member 2)
- PPIF (peptidylprolyl isomerase F)
- ASPN (asporin)
- DEPTOR (DEP domain containing MTOR interacting protein)
- BTG3 (BTG anti-proliferation factor 3)
- ASCL1 (achaete-scute family bHLH transcription factor 1)
- ZWINT (ZW10 interacting kinetochore protein)
- RNASE4 (ribonuclease A family member 4)
- MN1 (MN1 proto-oncogene, transcriptional regulator)
- LGR5 (leucine rich repeat containing G protein-coupled receptor 5)
- DTL (denticleless E3 ubiquitin protein ligase adapter)
- CEACAM6 (CEA cell adhesion molecule 6)
- CCNE2 (cyclin E2)
- EPS8 (EGFR pathway substrate 8, signaling adaptor)
- YME1L1 (YME1 like 1 ATPase)
- CTSK (cathepsin K)
- UCP2 (uncoupling protein 2)
- DNAJB1 (DnaJ heat shock protein family (Hsp40) member B1)
- FMO5 (flavin containing dimethylaniline monoxygenase 5)
- SLC6A14 (solute carrier family 6 member 14)
- AHNAK2 (AHNAK nucleoprotein 2)
- HSPA1A (heat shock protein family A (Hsp70) member 1A)
- IFIT1 (interferon induced protein with tetratricopeptide repeats 1)
- SST (somatostatin)
- NREP (neuronal regeneration related protein)
- CPNE3 (copine 3)
- FIS1 (fission, mitochondrial 1)
- NEDD4L (NEDD4 like E3 ubiquitin protein ligase)
- NEBL (nebulette)
- MTHFD2 (methylenetetrahydrofolate dehydrogenase (NADP+ dependent) 2, methenyltetrahydrofolate cyclohydrolase)
- TNS3 (tensin 3)
- VCAM1 (vascular cell adhesion molecule 1)
- SSPN (sarcospan)
- CDK1 (cyclin dependent kinase 1)
- C3 (complement C3)
- AHR (aryl hydrocarbon receptor)
- GNPDA1 (glucosamine-6-phosphate deaminase 1)
- ARMCX3 (armadillo repeat containing X-linked 3)
- DDX17 (DEAD-box helicase 17)
- SHB (SH2 domain containing adaptor protein B)
- NET1 (neuroepithelial cell transforming 1)
- DDX21 (DExD-box helicase 21)
- UBE2A (ubiquitin conjugating enzyme E2 A)
- GINS1 (GINS complex subunit 1)
- YWHAE (tyrosine 3-monooxygenase/tryptophan 5-monooxygenase activation protein epsilon)
- NRIP1 (nuclear receptor interacting protein 1)
- SLC19A2 (solute carrier family 19 member 2)
- XBP1 (X-box binding protein 1)
- HES1 (hes family bHLH transcription factor 1)
- BACE2 (beta-secretase 2)
- CDCA4 (cell division cycle associated 4)

Gene list: BRD-K33379087_tivantinib_MCF7_24_h_3.33_um
